Organism: Homo sapiens
Source: Harmonizome dataset Carcinogenome Chemical Perturbation Carcinogenicity Signatures
Set type: small molecule perturbation
Association: gene-small molecule perturbation associations by differential expression of gene following small molecule perturbation
Measurement: gene expression by L1000 assay

Increased expression (493):
MTHFD2, POLD4, ALAS1, GLRX, DNAJB2, TRIB3, FHL2, TES, LRP10, PCK2, COMP, AARS1, SYNGAP1, GARS1, PHGDH, MSRA, CHIC2, P4HA2, PTGS2, IL1B, LOXL1, GRB10, INPP4B, RAP1GAP, ARHGEF2,
GARRE1, CAMTA2, TRIB1, SLC1A4, TXNRD1, CHAC1, GFPT1, SARS1, SERPINE1, SLC2A6, PYGB, CCDC92, CDPF1, STXBP1, G0S2, CALCOCO1, CEMIP2, PYCR1, CTSL, CD55, ACLY, TNIP1, IGF2BP2, TUFT1, PSAT1,
LPGAT1, FYN, PPP1R13B, MCOLN1, CSRNP2, ASNS, UPP1, ITFG1, MYH9, GTPBP2, DRAP1, CARS1, TMBIM1, RAB5B, TARS1, ATF4, NPC1, AMOTL2, SHMT2, PIEZO1, SLC67A1, COPG1, RMC1, WBP2, HMOX1,
PRSS8, RAP1GAP2, ABHD6, KCNK1, ADRB2, RHBDF1, LARP6, KLK11, KRT34, LYN, NCF2, CEBPG, CDK7, LOC102724560, WIPI1, CHMP4B, ZBED2, CREB5, ABLIM3, TMEM140, ADGRE5, LAMB3, MAN2A1, GSTZ1, TIPARP,
SLC3A2, KDM6B, NT5E, LPAR2, TIMM22, SQSTM1, RGS2, PPP2R5B, NDEL1, BGN, SLC30A1, KLHL21, RPS6KA2, RBP4, SMPDL3A, SERPINB7, TMEM127, PDZK1IP1, LOC128125814, STXBP2, HMGCR, STC2, WARS1, ACVR1, ZYX,
INHBA, DHCR24, RNF103, GFOD1, VPS37B, PNPLA6, AXIN1, MAP4K4, TMEM40, EPHA2, TMCC1, MFGE8, ATOSB, ARHGEF18, YARS1, UGDH, KRT6B, CANT1, ULBP2, ULK1, NFE2L1, GNB5, LPAR3, INHBE, RYBP,
CERS2, ARMCX3, RAB11FIP5, ST3GAL1, DUSP4, ASPN, DUSP6, TWF2, FNDC4, HECTD4, TM9SF3, MUC1, WDR13, HIP1R, DYRK3, MED13, MARCHF2, FRMD4B, ATF3, VPS9D1, RHOC, DUSP8, CDCP1, EFNA1, WBP1L,
PYCARD, MICU1, PINK1, PALM, MYO1D, KCTD5, ADGRG1, RNF19B, CDC42EP1, TRAPPC14, PLEKHO2, MNT, DUSP14, THBS2, HSD11B1, SLC6A14, SLC6A9, GDI1, TBC1D17, MED15, PLAU, CISH, ARHGAP29, CREB3L2, SLC50A1,
ISG20, VSIG2, VAT1, MARS1, EIF4EBP1, CAMK2N1, TCEA2, LYPLA1-TCEA1, XPOT, TFF3, JUND, ETHE1, LSR, NUCB2, PXDC1, ZNF365, LAMC2, IFRD1, HBEGF, BSDC1, HYOU1, OPTN, H2AC6, PLP2, COL17A1,
TRIP4, MAFF, PRSS2, ATP6V0A1, CDC34, RUSC2, NIBAN1, MINDY1, DUSP5, OSBPL10, STAMBP, SAA2, MPST, SPOCK1, CPTP, SQOR, ENTPD6, LIF, PGPEP1, HGSNAT, TM7SF2, SPG11, ESYT1, LONP1, IGF2R,
TNFRSF25, CUX1, NAT9, EPN2, PLA2G15, HAX1, PKP1, PROZ, NEO1, IRF7, JUP, SLC7A11, KRT6A, STX4, TGFBI, LGALS1, OXSR1, CDKN1C, QSOX1, ARHGEF5, CSRP1, DAPP1, PTK2B, CCPG1, GRINA,
BEAN1, ARID5B, EIF5AL1, PPP1R15A, CDA, NUPR1, TNFRSF12A, RIOK3, EDEM1, ABHD4, KLK12, GLRX2, ANKRD11, PPP1R13L, PLA2G4C, TESK1, OPLAH, MMP10, GAS6, SEC24C, SPINT1, IL32, CYTH1, SERTAD3, DEFB1,
TNFRSF6B, CBX4, GALE, PRR36, NRIP1, EHD1, CTIF, RAB32, TRIM16, FOLH1, SNX6, ITGB5, SULF1, CCL20, H2AC19, RAP1B, MMP2, IGFBP3, MUC13, AQP9, TLN1, PPP1R14D, LY96, TGFA, GABARAPL1,
MGLL, TRIM8, MAP3K3, TCIRG1, TPD52L2, ARSL, FDFT1, ST6GALNAC2, KLK10, PIP5K1C, RAMP2, LIMS2, GOLT1A, PLEC, GPR137B, SLC38A2, APOD, TIMP2, PHKA1, TMEM265, HIF1A, DNAJC1, RAPGEF6, DKK3, SLC75A1,
ELMO1, SPSB3, RAB3GAP1, SLC35A3, CMKLR2, RABAC1, CTSV, RAB4B, RNF43, TNFAIP6, XYLT1, CASP2, JOSD1, CLIP1, BNC1, PLAUR, VPS37C, ATG9A, MFAP5, TMEM59, CASP10, FGFR4, KLF13, RBCK1, ZC3H12A,
GNB2, EDN1, PLXNB2, IFI6, LDOC1, PBXIP1, BAMBI, ECM1, ITIH4, KDM7A, KIAA0930, DCTN1, SLC12A2, ASS1, WDR45B, JCAD, PRSS58, SLC38A10, DAB2, TUT7, IL1A, COXFA4L2, DNAJC12, RNF170, HDAC9,
SH2B2, CTSK, TOP6BL, OSTF1, PLPP6, R3HDM4, ABCC5, FOS, NUP58, CSNK1E, DENND10, MKNK1, GREM1, SLCO2A1, UBXN6, HGS, RRAS, STK38, KLF7, YIPF1, PTPN1, COLGALT2, APBA2, DBN1, SLC4A2,
PORCN, YPEL5, LMBR1L, HEG1, CHST4, GADD45A, IL22RA1, DLGAP4, GJB1, SH3D19, RNF187, SLC16A2, ITGA5, ALOXE3, SIN3B, HCAR3, KLC3, ANGPTL2, SMIM5, STX8, MICAL2, DOK7, AADAC, STK10, CYP26A1,
KIF13B, KLF4, PTPRK, TUBB4A, RNF123, CD38, ADAM2, MAFG, FUT1, STAP2, ACAA1, MAPK7, IER3, SLC6A12, IGFBP1, H1-0, SLC31A2, MYO5A, HSD3B2, FURIN, DNMBP, KAT2B, CLDN1, SERPINB8, ATG2A,
NUAK2, SOCS2, CCN2, PHYHIP, MMP1, SLCO1B3, GCHFR, RALYL, IRF9, KBTBD2, CLIC3, LCAT, MKNK2, OGDH, RRAGC, RASAL1, GCNT3, ACTC1

Decreased expression (838):
STMN1, PLK1, PCNA, KIF20A, MCM3, POLE2, FABP5, NT5DC2, CCNA2, UBE2C, CDC20, HOXA5, DCK, PSRC1, CDK4, THAP11, RFC2, PARP2, CDK1, AURKB, CBR3, CCNB2, PARP1, NUP85, GINS2,
KIF14, B4GAT1, UQCR10, ASF1B, FAIM, UBR7, OXA1L, DEPDC1, AURKA, BIRC5, AMDHD2, CDCA3, SRSF2, CBR1, TRAP1, SUV39H1, POLA2, EMC8, NCAPH, EZH2, TDP1, MAD2L1, COQ3, FEN1, GMNN,
MCM10, PSMG1, CCNF, SPC25, TBC1D10C, CENPA, GEMIN2, DLGAP5, NUP93, TPX2, HMGB2, TOP2A, CCNB1, TIMM8A, CDC45, PAGR1, COG7, SMC4, RRM1, HSPA8, BZW2, TSPAN6, SPDL1, TOMM6, CD320,
SNRPC, DARS2, NOLC1, SKA1, ITGAE, ARID4B, CHEK1, PRPF4, CHAF1B, TIPIN, ASF1A, OSGEPL1, DNTTIP2, C1QBP, HEATR1, NEIL3, HMGN2, KIF11, MYBL2, TSPAN3, SDHD, NDUFS3, MCM6, MRPL16, MRPL17,
ERCC6L, HNRNPR, OIP5, TRAPPC3, MRPL12, CLPB, CDC25C, PPP1R8, PARPBP, SESN1, NEK2, NLRP2B, SRSF3, KIFC1, CRYZ, LMNB1, MRPS16, KIF18A, DNAAF2, HNRNPA2B1, MIS18A, CHRNA5, SLC37A4, SRSF7, ELAVL1,
NUSAP1, GTF3C4, TRMT5, NUP160, NUP62, BDH1, CLNS1A, DCPS, SNRPA1, EBNA1BP2, TOMM34, HMMR, TCERG1, DDX19A, DBF4, LSM6, RPA3, SUPT16H, HSPD1, TRIP13, CDKN3, NASP, MRTO4, NUBP2, KIAA0586,
PRR7, GINS3, ZMYM1, TMPO, MCM5, USP39, HJURP, FIRRM, LRIG1, BORA, ECD, DTYMK, CDCA8, PSIP1, UCHL5, MSH2, CDCA4, FASTKD5, SHCBP1, POLR2K, KIF15, ABT1, HAT1, SNRNP25, EAPP,
EXO1, HOXA4, TRA2B, RFC5, HADH, SNRPA, GEMIN6, PDSS1, AKR7A2, TUBA1B, NOP56, PBK, SNRPD2, TRMT11, ZDHHC6, NARS2, PPIH, VRK1, SMNDC1, DSN1, BRIX1, SNUPN, FBXO5, ABCE1, ATP5MC1,
SNRPF, ASPM, TACC3, KIF22, MCM7, PNN, NUP37, SLC5A6, DHFR, TFDP1, GINS1, CUTC, ZNF207, CTR9, RPP25, RBM23, ATP5F1A, LOC102724594, ITGB3BP, ANAPC15, MCM4, POLE3, LDHD, EPM2AIP1, DLAT,
CAPRIN1, MBIP, UNG, RPP30, HSF2, PGM1, ENOPH1, ZWINT, BCS1L, BRCA1, NCAPD3, CPAP, RFC3, WDHD1, PRC1, CDC6, MDC1, HSPE1, MRPS2, RUVBL1, RUVBL2, PSME2, ZW10, WDR12, KIF23,
SRSF1, XRCC5, TIMM23, TBP, ADI1, ZSCAN5A, GTF2H4, SPAG5, HNRNPD, ATAD5, POLA1, CIAPIN1, AUNIP, UQCRC2, PSMA3, GGA2, TTC27, DBR1, RCC1, ANAPC10, CENPN, BRCC3, DHX57, TMX1, MSH6,
PRUNE1, RRP1B, CDC7, RBMX, FAM216A, FBL, AHSA1, CLPX, NDUFA8, TTK, GCFC2, DONSON, PPP2R3C, MRPL3, BLMH, MRPL34, HEATR3, HSPA14, GNPDA1, SAP30, CENPS-CORT, SNRPE, ZNF83, MPHOSPH10, HACD3,
NAT10, SLC25A10, WDR3, PFAS, CKS2, RMI1, PRPF31, NCAPG2, RBM14-RBM4, PAICS, RRS1, SIGMAR1, ATF7IP2, ITPA, CSTF1, FXN, UXT, TYMS, ARFIP2, HNRNPF, SNRPB, CYCS, POLR3K, ZNF227, BCLAF1,
H2AZ1, POLR2L, CEP76, FARS2, CRIPT, RAD51AP1, PIMREG, YEATS4, QRSL1, COASY, PRP4K, POLD1, SOCS5, PLK4, KIF4A, UCK2, RACGAP1, PSMC1, PTTG1, DTL, STARD7, TAF9B, TMA16, PARG, TUBGCP4,
TXLNG, EIF4E, SDHAF3, U2SURP, PAXIP1, TP53RK, CDC23, WDR77, SRSF10, EML4, MDH1, PPP4R3B, DHX29, TIMM9, DNMT1, LSM5, PMS1, CDT1, ORC3, PTCD3, CCNG1, CDC123, NDC80, ZBTB6, TIA1,
FKBP5, NUDT6, THAP12, APEX1, CETN3, PSMB8, CFAP20, MECR, MED28, MRPL19, POP5, ZBTB25, XRCC6, ALG9, DCTPP1, TRIM28, NME4, KAT7, RRP8, TROAP, TUBGCP5, DNAJC24, KDM1A, EMSY, NDUFB6,
CACYBP, EXOSC9, H2AX, GTF2A2, SLC35F2, QSER1, CENPC, BCCIP, NDUFAF7, ACYP1, POLR2H, MKI67, COMMD9, MPHOSPH6, ATP5PO, YKT6, DOLK, SSRP1, MOCS3, ANAPC5, NEK4, BST2, FASTKD3, DDX28, CCT3,
PRMT5, OSGEP, PIK3R4, ZNF45, SERBP1, CYREN, DDX46, LAS1L, IFRD2, SLC9B2, CHEK2, RPP40, MNS1, PSMC4, RFC4, SAE1, ARHGAP11A, SHQ1, ATAD2, CTPS2, PSME3, CENPU, CCT7, IKZF5, PTGES3,
DFFB, HIGD1B, SF3A3, DEK, CCT4, NIPSNAP1, MCMBP, EXOC5, CISD1, STOML2, NUDT21, NOP16, SPIN2B, ACOD1, ADISSP, ANAPC1, GYS1, PMPCA, NDC1, CPNE3, HAUS4, IPO4, NAALAD2, GLRX5, ASTN2,
SCML2, PALB2, LSM3, NUDC, TP53, SDHC, PRMT1, TSFM, URB2, RESF1, DDX39A, GART, MOCS2, GABPA, TUBB6, EED, LBR, POLR2C, PSMD3, NSMCE4A, NPM3, FKBP3, LGR4, SDHB, PAFAH1B3,
METTL17, HSD17B8, GNAI1, TEDC2, SETMAR, HMGN1, HNRNPA3, BTN3A2, MRPS7, NEDD8, NUP205, AQP4, DUSP2, MRPS14, TFAM, NUP43, VDAC3, HOXA2, PRPF18, NPM1, RRM2, BTN3A1, RIOK2, RNASE7, ERI2,
DPH2, DCTN5, ATP6V0B, NOAZFP, TRIM27, DEXI, PARN, CAMKMT, COA1, SNU13, HEXIM1, TSEN2, KYAT1, PRMT3, FOXM1, SIVA1, HDAC2, XPO1, FUS, MYC, COPS4, PCIF1, POLD3, UBXN8, RPS10,
WEE1, RPS27, PLS1, NUP54, KCTD12, DNPH1, MCM9, VAV3, LOC128966622, TUBA1C, TIMM10B, LARS2, PCLAF, MRPS34, ZNF35, PGRMC1, SYK, POLR3G, PPP2R5D, PSMB7, ATP5PF, GAR1, RAD54B, CSE1L, MTHFSD,
CCT5, SMARCD3, MRFAP1L1, ARMCX5, NUBPL, SLC25A40, LARP7, MTNAP1, EIF4A3, AFG3L2, SLC25A46, F8, SERGEF, TUFM, GET1, IPO7, ERH, COA4, CASP8AP2, PPM1G, URM1, DHRS11, SLBP, LSM2, CCP110,
TCOF1, PALS1, RPL27A, TRAPPC2L, YAF2, METTL3, MAPK14, TMSB10, DNA2, POLR1G, BOLA1, ZBTB24, ZNF324B, RPLP0, ASCC3, SAMM50, CHAF1A, TUBB, GNA13, ALG8, MAPKAP1, NRF1, METTL16, ECHDC1, RBBP4,
RPS3A, ANP32A, IFT46, ADH5, LAPTM4B, TMA7, TMEM186, HSP90AB1, EXOSC8, MPV17, LANCL2, NUS1, RPS2, DNM1L, RPS24, MYO19, DPAGT1, DNAJC9, POLK, KIF20B, RPS18, CDC40, GPN3, ELP4, CSTF2,
FUBP1, PNPO, MRS2, TBCE, YTHDF2, CKAP2, THUMPD2, DCHS2, NFKBIA, ATG5, EXOSC2, GATB, CBFB, NXT1, EIF5, CENPQ, NAA15, PAXBP1, CNOT9, DNAJC5, HAPSTR1, DZIP1, POLR1A, GTSE1, ATP5MC3,
ANP32E, CENPF, GLE1, COMMD1, MRPS30, SSBP1, NDUFAF4, RPS26, PGAM4, GCSH, PEBP1, RPS27A, RPS6, RPL9, FANCI, KIF18B, CNIH3, CCDC181, NAE1, KCTD20, IDH3B, FRAT2, TEFM, HNRNPM, HNRNPAB,
NIPSNAP2, HIBCH, ANKEF1, RPL41, DEAF1, PSMA6, PTMA, RPAP3, YARS2, CHL1, DDX51, CA9, GTF2E1, BARD1, SNX5, CBX3, DHX38, TPH1, RPS6KA1, RFXAP, TMEM230, SREK1, RPS23, EEF1A1, TRMT112,
DDX1, TIMM13, WDCP, ATG3, RGS1, DKC1, RPL23A, PSMG2, GPR20, CDKN2AIP, THEM6, TIMM8B, COPS8, RPL39, NTHL1, LINS1, FANCA, UTP11, EDNRB, QARS1, HSPA4L, SMIM8, TRIM32, HOXC8, ASDURF,
MED21, CAVIN2, CRYZL1, MLF1, ARHGAP19, NOL8, PRORP, RPS17, RWDD3, GNL3, BBS7, RPL18, MRPL39, CCT6A, PAK1IP1, UBE2G2, PARL, MRPL23, BLM, SRPK1, CENPI, RAD54L, CHKA, RBL1, POLR1F,
RMND1, MLLT10, TUBGCP3, TIMM17B, HNRNPDL, SUV39H2, FKTN, VASH2, PMP2, MFN1, PTPRN2, UBE2N, UBC, PTGES, RTRAF, COX16, G6PC3, TRAPPC4, ACTL6A, GRSF1, DCTD, MRPL35, LRIG3, API5, ENPP2,
SEPHS1, PHB1, VDAC1, C2CD5, PRKD3, ACOT13, PPID, RPS19, DHX9, NUDT3, SLC1A3, TUBG1, STX10, RPL32, SAC3D1, CHERP, NUFIP1, MRPS18B, RPS4X, GPALPP1, FANCC, ARL10, TARDBP, RPS13, SEC23IP,
SRSF9, PHB2, CENPM, MPHOSPH9, GEMIN4, MED4, TARBP1, BMPR1A, RPL27, CDC25A, PUS7L, HROB, RABL6

Gene set: CRCGN016_MCF10A.WT.HP_24H:A18
cb7950998 perturbation at 24 h in MCF10A.WT.HP (Carcinogenome)
